Nfix Subventricular Zone-Derived Monolayer-Cultured GSE65337 1
Mus musculus, Enrichr library RNAseq Automatic GEO Signatures Mouse

Study: GSE65337
Set type: genes differentially expressed between conditions of a GEO RNA-seq study

Up-regulated or higher (250):
Npnt, Pnma8b, Ca10, Sncaip, Fndc1, Tdh, Kcne5, Papln, Sfxn2, Tceal3, B3gnt3, Shisa7, Gpr162, Avpr1a, Gm10654, Rtn1, Hap1, Lrrn4, Map2, Fbn2, Cybrd1, Mab21l2, Ecm2, Slc30a10, 2610318N02Rik,
Vwc2, Rbm38, Adcy1, Rimklb, Sugp2, Tub, Tet1, Neo1, Sema6d, Mark1, Dgki, Dpf3, Spag17, Mccc1, Tacc1, Pcp4, Rgs7bp, Nanp, Chst7, Spsb4, Ctsc, Adgrb3, Ror2, Hid1, Gpt2,
Dscam, Ubqln2, Nckap5, Wnt6, Adgrl2, Fat3, Ctnnd2, Nnat, Skp2, Kit, St6galnac5, Spock2, Lin7a, Sema5b, Abcb6, Hpcal4, Unc79, Epn2, Omg, Grm8, Gm12222, Slc4a4, Nrxn3, Camk2a, Nrxn2,
Nxph1, Frem2, Tnfrsf19, Dusp4, Crybg3, Kcnd2, Nr4a3, Agap2, Casp7, Dcbld1, Slc1a3, Spry1, Fzd10, Ptprz1, Sptb, Lsamp, Slc14a2, Astn1, Dcx, Tpm3, Nap1l5, Lpar2, Ptgdr2, Zim1, Pcdh8,
Etnk2, Slc44a5, Vit, Dync2h1, Luzp2, 2810459M11Rik, Pcdhb14, Erbb4, Spon1, Pcdhga9, Hunk, Col26a1, Or52z13, Pnma8a, B3gat2, Peg3, Bmp6, Igdcc3, St8sia1, St3gal6, Fam174b, Syt7, Nfatc1, Slc6a1, Cntfr,
H1f2, Ugt1a8, Arxes2, Phyhipl, Rimbp2, Tmtc2, Rfx3, Ism1, Fxyd6, Dmrtb1, D430041D05Rik, Elovl2, Cdh22, Arpp21, Slitrk5, Kcnn3, Scg5, Cplx1, Hmgcr, Adamts3, Ptar1, Ankfn1, Mest, Med12l, Lysmd1,
Ntrk3, Fam81a, Pdzd2, Pcdhb11, Sertm1, Megf6, Gsx1, St6galnac3, H3c3, Mtus2, Prr18, Ptpro, Frrs1l, Rfx4, Igsf10, Fat4, Ablim1, Col22a1, Fmo1, Cbln1, FUT10, Pla2g3, Grin2c, Nxpe2, Adam12,
Cacng4, Tmem267, Sbk1, Chrna4, GM21967, Myh6, Zcchc12, Tal1, Slc2a13, Rhbdl3, Gm9938, Zdhhc21, Zdhhc15, Tspan6, Prkcg, Sorcs3, Gria2, Xylt1, Arhgef4, Cadm4, Nsg2, Fgl2, Grk3, Mtss1, Abcc4,
Tnik, Myt1, Pcdhb18, Dtx4, Gm13370, Fgf12, Slc40a1, Ccdc85a, Reep1, Hlf, Gm6430, Celsr1, Sox3, Hs3st3a1, Frmpd1, Dact1, Capza1, Dll3, Lpl, Gpr135, Exosc9, Plekha2, Dner, Gm45194, Btla,
Pcdhb10, Drp2, Cyb5b, Gabra4, Pcdh11x, Plxnc1, Mpp3, Lmo3, Wnt3, Grip1, Trpc3, Grik2, Nova2, Spta1, Cxxc4, Nup210, Gm10240, Alpl, Arxes1, Cdh20, Mmd, Prss35, Pitpnc1, Brinp2, Nlgn3

Down-regulated or lower (250):
Aprt, Fam171a1, Pak1, Carns1, Nudt16, Pnpla6, Spint1, Btc, Rps15a-ps7, Pacsin3, Zfp503, Ak5, Fgf5, Gcnt1, Dglucy, Bcat1, Rhoc, Speg, Ripk2, Tst, Apobr, Galc, Sbno2, Niban3, Pitpnm3,
Nxph3, Il1a, Gm10232, Ptk2b, Gldn, Nlrc3, Casp8, Ccbe1, Anxa11, Ctsd, Nptxr, Lctl, Rdh5, Bdkrb2, Tex264, Bnip3l-ps, Ptgfrn, Fstl4, Tbc1d10a, Arl4c, Ano1, Tcim, Entrep2, Bhlhe41, Cbx7,
Gabra5, Bcr, Ccdc194, Rpl17-ps5, Ociad2, Glyat, Socs1, Spp1, Timp1, Msr1, Dvl1, Dpysl3, Inpp5j, Galnt12, Peli3, Prune2, Trpv4, Ctxnd1, Smarce1-ps1, Thbs2, Stard10, Klhdc9, Gzme, Sytl3, Apbb1ip,
Runx1, Skap1, Stxbp2, Odaph, Galnt13, Pax9, Rbpms2, Decr1, Ndp, Nr1d1, Pik3ip1, Efhd2, Spink2, Cpeb1, Rps6kb2, Osbp2, Usp27x, Kcnj14, Clic1, Cd244a, Il1rl1, Ifitm10, Gm18180, Ifi204, Acat3,
Tgfa, Ssh3, Diras1, Gdf6, Rpl23a-ps3, Gm3194, Ca9, Gmpr, D2hgdh, Gfap, Fat2, Upp1, Rilp, Tnfaip8, Tbc1d2, Ap3b2, Nkx6-2, Igf2bp2, Bnip3, Gm15264, Mmp10, Klhdc8a, St3gal4, Ly6c1, Rpl13-ps6,
Dbp, Txndc17, Ndufaf3, Vcam1, AIM1, Adra1d, Gpr149, Cltb, Il7, Fhad1, Gda, Tpm3-rs7, Marveld2, Col27a1, Cend1, Gfra1, Tmod1, Ppl, Entrep3, Pde2a, Slco1c1, Clcf1, Sema3f, Has2, Aspa,
Ccl25, Dok1, Neu1, Sox7, Gm12816, Serpinb2, Ncan, Msx3, Stxbp6, Mapk13, Arsj, Gm6136, Osbpl6, Capza1-ps1, Thy1, Wdr54, Rgs16, Dlx1, Serpinb11, Hdac11, Nyap1, Arrdc1, Lgals1, Ydjc, Gm5590,
Ccl20, Las1l, Gale, Coq8b, Deptor, H2af-ps2, 1700012B09Rik, Atg9b, Cthrc1, Stac2, Tmem171, Nox4, Pira1, Sele, Pvr, Dusp5, Cd300lf, RP23-145I16.3, St3gal1, Hopx, Vmp1, Lcn2, Adamtsl3, Galnt18, Osbpl3,
Clec4n, Pin4-ps, H2-T7, Ltbp1, Fn3k, Wfdc17, S100a7a, Rep15, RP24-78F23.1, Il4ra, Emp2, Sin3b, Hyal1, Abcc12, Cavin3, Piezo1, Myh15, Csgalnact1, Pcsk6, Scx, Sycp1, Grem1, Chmp4c, Il18rap, Mcpt8,
Spred3, Ankrd37, Hip1r, Acsl4, Tsc22d1, Gm7809, Atp1b1, Cd63, Npffr2, Emx2, Necab3, RP24-560O24.2, Ndrg2, Ablim3, Gm3383, Fbln2, Adarb1, Kcnab1, C1ql3, Pcbp4, Stmn2, Nkx2-3, C3, Rps27a-ps3, AC109138.1
